Organism: Homo sapiens
Source: Harmonizome dataset Carcinogenome Chemical Perturbation Carcinogenicity Signatures
Set type: small molecule perturbation
Association: gene-small molecule perturbation associations by differential expression of gene following small molecule perturbation
Measurement: gene expression by L1000 assay

Increased expression (38):
- UBQLN2 (ubiquilin 2)
- PPARG (peroxisome proliferator activated receptor gamma)
- MAP7 (microtubule associated protein 7)
- CCNF (cyclin F)
- LPAR2 (lysophosphatidic acid receptor 2)
- CLPX (caseinolytic mitochondrial matrix peptidase chaperone subunit X)
- CIAO3 (cytosolic iron-sulfur assembly component 3)
- KLHL21 (kelch like family member 21)
- TEX10 (testis expressed 10)
- NUDT9 (nudix hydrolase 9)
- PPP1R13B (protein phosphatase 1 regulatory subunit 13B)
- GPER1 (G protein-coupled estrogen receptor 1)
- MEST (mesoderm specific transcript)
- CHN1 (chimerin 1)
- KLHL9 (kelch like family member 9)
- STK10 (serine/threonine kinase 10)
- CSK (C-terminal Src kinase)
- NOTCH1 (notch receptor 1)
- ABHD6 (abhydrolase domain containing 6, acylglycerol lipase)
- GPATCH8 (G-patch domain containing 8)
- GSTZ1 (glutathione S-transferase zeta 1)
- SQOR (sulfide quinone oxidoreductase)
- MEF2C (myocyte enhancer factor 2C)
- ADGRE5 (adhesion G protein-coupled receptor E5)
- BAMBI (BMP and activin membrane bound inhibitor)
- DENND2D (DENN domain containing 2D)
- IKZF1 (IKAROS family zinc finger 1)
- EPHA3 (EPH receptor A3)
- MOK (MOK protein kinase)
- XPNPEP1 (X-prolyl aminopeptidase 1)
- CR2 (complement C3d receptor 2)
- KCNK1 (potassium two pore domain channel subfamily K member 1)
- BIRC2 (baculoviral IAP repeat containing 2)
- HSPA8 (heat shock protein family A (Hsp70) member 8)
- NOSIP (nitric oxide synthase interacting protein)
- CCL21 (C-C motif chemokine ligand 21)
- CDC45 (cell division cycle 45)
- SLC27A3 (solute carrier family 27 member 3)

Decreased expression (31):
- HERPUD1 (homocysteine inducible ER protein with ubiquitin like domain 1)
- SLC7A5 (solute carrier family 7 member 5)
- GNAS (GNAS complex locus)
- TARBP1 (tRNA guanosine 2 -O-methyltransferase TARBP1)
- PLK1 (polo like kinase 1)
- MRPS2 (mitochondrial ribosomal protein S2)
- SLC35F2 (solute carrier family 35 member F2)
- ITFG1 (integrin alpha FG-GAP repeat containing 1)
- POLR2I (RNA polymerase II subunit I)
- VAT1 (vesicle amine transport 1)
- ST6GALNAC2 (ST6 N-acetylgalactosaminide alpha-2,6-sialyltransferase 2)
- EDEM1 (ER degradation enhancing alpha-mannosidase like protein 1)
- PEG10 (paternally expressed 10)
- YME1L1 (YME1 like 1 ATPase)
- C2CD5 (C2 calcium dependent domain containing 5)
- CCNB2 (cyclin B2)
- ZNF586 (zinc finger protein 586)
- DNAJA3 (DnaJ heat shock protein family (Hsp40) member A3)
- ERBB2 (erb-b2 receptor tyrosine kinase 2)
- MYL9 (myosin light chain 9)
- LOC124907782 (dual specificity protein phosphatase 22)
- ZMIZ1 (zinc finger MIZ-type containing 1)
- CD320 (CD320 molecule)
- STAMBP (STAM binding protein)
- TBCB (tubulin folding cofactor B)
- VEGFB (vascular endothelial growth factor B)
- GALE (UDP-galactose-4-epimerase)
- THBS3 (thrombospondin 3)
- DNTTIP2 (deoxynucleotidyltransferase terminal interacting protein 2)
- MOCS3 (molybdenum cofactor synthesis 3)
- WDR7 (WD repeat domain 7)

Gene list: CRCGN010_HEPG2_24H:N14
cupferron 19.9 um perturbation at 24 h in HEPG2 (Carcinogenome)
